Gene list: MOSMO
Species: Homo sapiens
Database: Harmonizome dataset CM4AI KOLF21J CRISPRi Gene Perturbation Atlas
Description: modulator of smoothened (NCBI Entrez Gene Database, 730094)
Set type: gene perturbation
Association: gene-gene perturbation associations by differential expression of gene A following perturbation of gene B
Measurement: gene expression by RNA-seq

Increased expression (214):
TSSK4, SLC35G5, MILR1, PKP1, TMEM151A, NCF1, KRT20, CASP4, OR10A2, SLC25A45, NDST4, DCAF4L1, UGT1A9, GJA3, PLEKHG7, NYAP2, HTR6, MS4A4E, IL22RA1, NANOS3, NXPH3, MUC6, CXorf65, SCNN1G, LGALS9,
TSHZ1, VCX, ATP1A4, KLLN, HMX1, NMUR2, ABCA4, TIE1, TRPC5OS, OXT, LBX2, OPRL1, GYPB, RFPL2, SPRR1B, BIRC3, GCKR, CACNG1, KHDC3L, KCNE4, LHX1, SEPTIN12, PKD2L1, RSPH4A, ANO3,
TMPRSS4, ZNF729, WNT16, FCMR, GATA3, CLEC6A, SPATA31C1, VN1R2, CAPN9, CATSPERZ, RTL9, ANKRD40CL, PLAAT2, CCDC198, ZAR1, YIPF7, MCHR2, FKBP6, SLC22A8, SYT15, TMEM235, C10orf67, ULBP1, PTP4A1, CAPN14,
RAB41, RAB44, IZUMO4, DDX43, MSX1, NPIPB9, C1orf162, LTB, NPIPB8, C7orf57, TMEM179, MYOC, C1QL2, APOBEC4, IL6, HAPLN2, SWT1, C2CD4A, IL9R, SLC4A1, TP63, KRTAP5-11, KCNK3, EBF2, APOB,
HS3ST6, SMIM22, KRT13, OR3A1, PLA2G4E, GNG8, ZNF679, KMO, ALOX15B, SAMD7, KCNA6, PATE4, DRD2, ENTPD3, ENTPD8, KCNN4, CDH19, C16orf78, AKNAD1, SLC6A17, SPO11, AGA-DT, IL21R, IL1B, DPRX,
UBQLNL, EFCAB3, CST7, PAGE2B, TAGAP, RGS8, ZBED6, GRAP2, C5orf46, OR52N5, DRC1, ADRA2A, ASCL5, SLC17A3, ZPLD1, TMPRSS12, DNAH12, C2CD2L, BTBD16, IL26, ALDH3A1, OR13G1, CMPK2, EFCAB12, VTCN1,
PCDHAC1, GH1, IFITM10, RNASE6, WBP2NL, GPBAR1, KCNJ15, TNMD, GALNT9, NBPF20, SORCS1, GTF2A1, RSBN1, CFAP276, CSP2, DNASE2, KLF7, ZNF148, RBM17, BMF, ZFP82, RAB11B, DENND6A, VPS37D, ENO2,
RAG1, SLC12A1, SMKR1, OR56A1, NGEF, SIRT2, PAXIP1, DONSON, GABPA, NAT10, HLA-DMB, PSMC4, RPL9, AKR7L, EEF1B2, ZNF568, TMEM123, PCDHA10, DNAAF2, PCDHGA8, VPS29, TEP1, ITIH4, TUBB3, WDR13,
GUF1, PNISR, FCHSD1, FYCO1, GALNT8, GCLC, YJU2B, UBE2V2, CERT1, SPSB4, CDKN3, RBAK, SLC30A8, PLA2R1

Decreased expression (89):
NR1D1 PSKH2 HUS1B FGF22 GABRA1 TGFB3 SLC14A1 SLC9C2 C8orf74 HEPHL1 FAM216B ADIRF ST8SIA4 CYP4Z1 CYSRT1 F7 ITK MDGA1 EIF4E1B TTC22 PEAK3 LMX1B CHCT1 LRRC72 ERVV-2
CNTFR CCR9 QRFP EFCAB9 PLAC8 FCRLB CCR6 ILDR2 GPR78 MOSMO TOX2 FA2H RP1L1 CHP1 PBX1 FIBP SRRM5 XKR9 DIABLO COX6B2 TTK MOB1A GSPT2 RAI2 RABEP2
AKAP7 MED15 H2BC10 CIDEB COL28A1 BAG5 SAMD10 ZNF70 RASSF1 FAM133A CFAP221 MAP9 OPTN LYN MN1 HIVEP1 ANKRD13D IKZF3 ZBBX TAS2R30 PLOD2 TFAP4 ZNF621 COA1 OTULIN
NEO1 MCRIP1 BTBD2 GIGYF2 MELTF SERP2 NCKIPSD PLA2G3 ATF1 PDE2A TMEM232 AKAP5 H1-2 ZNF704
